CRCGN014_HEPG2_3H:J01
Homo sapiens, Harmonizome dataset Carcinogenome Chemical Perturbation Carcinogenicity Signatures

p-cresidine 38.8 um perturbation at 3 h in HEPG2 (Carcinogenome)

Set type: small molecule perturbation
Association: gene-small molecule perturbation associations by differential expression of gene following small molecule perturbation
Measurement: gene expression by L1000 assay

Increased expression (23):
BACE2, HERC6, E2F2, TIMP2, TIAM1, CIAO3, DCUN1D4, MELK, EPHA3, GPER1, RRS1, ST3GAL5, MEST, SMIM40, ABCC5, NUDT9, STIMATE, MX1, DIRAS3, IFIT1, RFNG, PNPLA3, TUBB2B

Decreased expression (18):
- CCNB2 (cyclin B2)
- LAP3 (leucine aminopeptidase 3)
- CCNB1 (cyclin B1)
- ISOC1 (isochorismatase domain containing 1)
- HSD17B11 (hydroxysteroid 17-beta dehydrogenase 11)
- LDHD (lactate dehydrogenase D)
- PTPRK (protein tyrosine phosphatase receptor type K)
- NCK1 (NCK adaptor protein 1)
- PRPF4 (pre-mRNA splicing tri-snRNP complex factor PRPF4)
- EIF5 (eukaryotic translation initiation factor 5)
- COG7 (component of oligomeric golgi complex 7)
- TMED10 (transmembrane p24 trafficking protein 10)
- VDAC1 (voltage dependent anion channel 1)
- TBC1D31 (TBC1 domain family member 31)
- ST6GALNAC2 (ST6 N-acetylgalactosaminide alpha-2,6-sialyltransferase 2)
- ADI1 (acireductone dioxygenase 1)
- CASP7 (caspase 7)
- ARPIN-AP3S2 (ARPIN-AP3S2 readthrough)
